Organism: Homo sapiens
Source: Enrichr library L1000 Kinase and GPCR Perturbations
Set type: genes differentially expressed after knockdown, knockout, mutation or overexpression of the named gene
Resource: https://clue.io/

Up-regulated or higher (300):
MTHFR, B9D2, ASIC2, CCT8L2, GNG10, SEC31B, CIITA, OTUB1, CBY1, NAALAD2, GUCY2F, CDH15, GABRR1, C8ORF60, HECW1, SEMA6B, PRICKLE3, MED20, NEDD4L, SSTR3, LOC100093698, SLC29A1, PICK1, FUT5, ZNF821,
OR11A1, TCAP, MUC6, SCARB1, P2RX3, CA5A, SLC7A10, APOBEC3F, CA3, IBA57, REST, TCFL5, EPHA3, HIVEP3, LILRP2, MAPK11, ADGRV1, TUT1, RANBP1, MOB3B, HCRTR1, SSH3, JAK3, PHACTR1, MEGF8,
ZIM2, RPRM, SLC26A1, GFOD1, ADRA1D, ADAM22, TEC, SOCS7, VENTX, TBC1D22A, SPACA9, ATPAF2, ACKR5, MS4A4A, H2BC7, KIAA1654, CCDC40, PLD3, FKBP6, KIF24, FAM204A, OR10J1, TBCD, ZFPL1, SCARF1,
SMC1A, TRPV6, ABO, KANK3, TFIP11, GRM2, DLGAP1, GPR137, RBKS, FRS2, IGF2R, EFNA4, IGSF9B, GUCY1A2, E2F5, SERPINF1, OSGIN1, DEFB126, NISCH, SCN11A, LZTS1, USP29, HLA-DQB2, NAA80, H3C11,
SCT, ANP32CP, NXT2, ACVRL1, MRAS, SRCAP, NEUROG3, LOC100134713, AGO4, MLLT1, ACO1, TNKS, SOX3, SLC52A1, THEM6, KCNMB4, DNAJC4, CROCCP3, PMS2P4, SH2D1A, TRIM3, KRT5, USP21, CYP2C18, POLQ,
TLE6, CWF19L1, NECTIN1, NGFR, UBE2L6, TMSB4Y, APOOL, MLXIPL, USH2A, KRTAP2-4, ATP8B3, MPST, CCDC134, FANCA, RRAGA, ZNF345, ARRB2, H3C7, TEX13A, LYPLA2, HCG9, UCN, AGAP2, ELP6, ECM2,
MOCS1, GGCX, NFIX, STK25, ATP5IF1, CLCN7, DGCR6L, RASSF4, EPS8L3, SEMA3F, ANKMY1, CASZ1, PIAS2, IL25, SCN2B, CGREF1, LRRC41, KCTD3, AFF2, CD7, ONECUT1, CD226, XBP1, NPIPB3, TP53I11,
CD209, HCFC1, RBFA, STK3, ADAMTS7, RPS6KA6, OR1E1, PCDH11Y, TBKBP1, SARDH, COL19A1, ARSF, OR2C1, PDX1, CORT, HDLBP, NGB, CDC34, CCNP, CD200, POLH, FOSL2, FOXP3, DUX4L8, CES1P1,
MSRB1, GAL3ST4, RYR2, TTC23, MILR1, ZFR2, ANKRD36BP2, LTBP4, GYG2, MSI1, THRA, ETV2, MGAT2, NUP107, PYGL, INHA, SHH, RNF126, CABP2, DUSP26, CDK20, H3C8, CPOX, SOX2, NCR2,
RAB6B, KIF25, LYPLA2P1, IFNA2, KCNJ4, TREM2, DDX11, PDC, NADSYN1, MEG3, MGAT3, GTF3C5, ALOX5AP, CAPN5, KRT8, RAD21, MORN1, SLC25A22, GDF15, PLEKHF1, RALYL, PRDM9, RGN, ZNF787, ZNF281,
FAM89B, SEZ6L, CTAG2, VGF, ITGAX, ANGEL1, THADA, OGFR, RFX3, GBX2, RGS3, ZNF7, RCC1, HDAC6, CRYBA4, LPAR1, H2AC4, IL12RB1, LRRC61, GAS8-AS1, NOL10, SPAG11A, DOC2A, RAD52, HMGN5,
CREG1, TBX4, VN1R1, ZNF711, FBXO24, CBX8, HS6ST1, ARSA, SLC6A12, SIRT5, PTGIR, NBR2, CRHR1, PCDHGA1, PKD1L1-AS1, CBARP, LYRM9, DDX28, LLPH, PLCB3, ATP4A, CIB2, CCL16, TAS2R3, HSPB1

Down-regulated or lower (300):
ABCD3, ABHD5, ABI1, ACBD3, ACSL6, ACTG1, ADAM30, AIMP1, AK5, ALKBH4, ALS2CL, ANKH, ANKS1A, APBB1, ARAP3, ARHGAP26, ARHGAP45, ASIC3, ATP13A2, ATP13A3, ATP5MG, ATP6V0D1, ATP6V1B1, ATP6V1D, AZGP1P1,
BABAM1, BACH1, BBIP1, BCAS2, BICRAL, BMPR2, BNC1, BORCS6, BTN1A1, BTN2A3P, C2orf42, C6orf47, CA5B, CACYBP, CAMK4, CC2D2B, CDC23, CDC27, CETP, CHRNA9, CHST3, CLBA1, CLCC1, CLDN18, CLPB,
CLTA, CNTNAP1, COL16A1, COL4A4, COLQ, COX11, CPS1-IT1, CREB1, CSTF1, CTBS, CUBN, DCTD, DDN, DDX43, DHTKD1, DLL3, DNAJB12, DPY19L1, DRD4, E2F6, EDA, EEF1B2, EIF4A1, EMC3, EPS8L2,
ERBIN, ERC2-IT1, ETS1, EVC, EXOG, FAM124B, FAM149A, FAM193B, FAN1, FAR2, FBXL2, FKTN, FOXJ3, GLO1, GLP2R, GNAO1, GNAS, GON4L, GPR135, GPR31, GPRC5B, GPX7, H2BC3, H3-4, HAND2,
HBP1, HDAC3, HECA, HIPK3, HMHB1, HSPA8, HTR3B, IDH1, IFT46, IL11, IL1RAP, ILK, INSL6, INTS7, JTB, KCNG1, KCNJ6, KCNK12, KCTD9, KDM4C, KIAA1661, KIN, KRT33B, KRT37, LAMC1,
LAMTOR5, LCMT2, LENEP, LMBRD1, LMO1, LMO7, LOC399491, LPIN1, LRRC3, MAB21L2, MAGEC3, MANBA, MAP4K2, MAP4K5, MAPKAPK5, MC1R, METTL18, MFN1, MIER2, MINK1, MIP, MPP3, MSL2, MTCL1, MTPAP,
MYCNOS, N4BP2L2, NAV3, NBR1, NCBP2, NDRG3, NKRF, NMRK1, NPHS1, NPPB, NRP1, NT5DC3, NUDT7, NUP210, NUP42, OR7C1, ORC5, OSBPL10, OXSM, PCMT1, PDHA1, PDK3, PER2, PGAM1, PGR,
PGRMC2, PHF2, PIK3R4, PLEKHG3, PLIN1, POMT2, POU6F1, PPIA, PPIC, PPP3CB, PRDM16, PRDX6, PRELID3A, PRKAR2A, PRKD2, PROSER1, PRPF18, PRPS1, PRSS12, PSMB9, PTPN18, PTPRG, PTPRS, PVR, PYCR1,
RAB22A, RAB5A, RAB7A, RAD54L2, RAD9A, RASSF8, RBBP7, RBM4, REEP5, RNF141, ROR2, RPA2, RPL14, RPL21, RPL32, RPL6, RPL9, RPLP0, RPN1, RPS13, RPS15A, RPS24, RPS3, RPS7, RRBP1,
S100A6, SAFB, SCIN, SEMA4F, SEPTIN8, SETD4, SH3TC2, SIAH2, SIRT1, SIX5, SLC12A3, SLC16A4, SLC19A1, SLC22A2, SLC22A6, SLC24A1, SLC25A14, SLC30A1, SLC47A1, SLC5A4, SLC7A6, SMARCAL1, SPHK2, SQSTM1, SSB,
ST8SIA2, STAM, STAT1, SYNGR3, SYNJ1, TACR2, TAOK1, TARS1, TAX1BP1, TBC1D15, TBL2, TCP10L3, TCP11L1, TERF2, TGM3, THBS1, THOC7, TLCD3A, TMCO6, TMEM230, TMEM50A, TMEM63A, TMF1, TNFRSF21, TOR3A,
TPM4, TRAPPC8, TRDMT1, TSLIG3A, TUBBP5, UBR4, UCP1, ULK2, USH1C, USP46, USP8, VAT1, VPS26C, VPS4A, VPS52, WASHC4, WDFY3, WNT1, YWHAZ, ZFYVE21, ZIC4, ZNF143, ZNF175, ZNF200, ZNF276

Gene set: GPR34 knockdown 96h HEPG2
